Organism: Homo sapiens
Source: Enrichr library RNAseq Automatic GEO Signatures Human
Set type: genes differentially expressed between conditions of a GEO RNA-seq study

Up-regulated or higher (250):
BECN1, KLF9, GDF7, PDE1A, LRRTM3, AHRR, WIPF1, HMGCL, CGREF1, ALPK1, DCAF12L2, C14orf132, DCHS1, MYO5C, GFPT2, RIMS3, YPEL5, COL24A1, PNPLA8, FRMD4B, TRPC4, NFATC4, SALL3, SLC8A1, DCX,
CSMD3, SAMD5, JAKMIP3, OSMR, NRCAM, EZH1, ITGA2B, CNTNAP1, DLG2, SNX19, TIPARP, C13orf42, TFDP2, CFAP95, COL9A1, CHRM3, PCDHB3, SOX4, ZNF185, DLL1, VSNL1, ZDHHC15, MTURN, CABYR, PAK6,
COA3, CCR10, APOLD1, BMP7, AC241585.1, STXBP2, PDE10A, LRRIQ1, KCNN3, PARM1, SAT1, TMTC2, AKT3, BCL9L, MT-ATP8, LBH, HEG1, PAK3, FRMD4A, CCNG2, RORA, NRP1, P2RY1, CALD1, MIMS2,
RNF150, ATP8A1, PDCD4, ALDH1A3, RHOD, PGM5, PLPPR5, GALNT5, GLP1R, SLC44A5, CDH13, VPS25, CXXC4, KANK1, OLIG3, TNMD, CSRNP3, RTL8A, GLIS3, FOXP2, SLC44A2, ZNF284, PDZD4, OGDHL, PKNOX2,
FOXG1, PLXNC1, VCAN, ARHGEF6, MTMR11, ASS1, ARK2C, CDR1, BEX4, RAMP2, IGFBP5, BTN3A2, EBF1, FRAS1, COL5A2, ITPRID2, SLC22A17, ARHGAP23, SIM2, RHBDL3, RCOR2, NEXMIF, GSTM2, SOX6, SORBS2,
AFF3, ZNF804A, CILP, IMMP2L, TLE4, POU4F1, DAZL, DUSP4, RNF152, INHBB, ZNF660, PDE9A, WNT5A, EFS, CDX2, PSME1, SHISA3, TMEM255A, NKX2-4, PNCK, SCN9A, OLIG1, PGR, RPS6KA6, C2orf72,
NCAM2, CPS1, CDHR1, CHRDL1, LXN, MACROH2A2, MAPT, SYNC, PTGER3, ATP10A, BMF, MARCKS, SETD7, PCDH20, TMT1A, AKR1E2, ZEB1, ADGRB3, ARHGAP42, CLGN, NEUROG2, PDP1, ACSS1, AKR1B15, NINL,
BCL6, RAB27B, EPDR1, PNRC1, CNPY1, BLOC1S5-TXNDC5, LRRC40, PTPN3, AHR, POU3F2, ARNT2, HOXC11, CTH, PYROXD2, MAGED1, LONRF2, WDR31, HS6ST3, DRC11, LMO1, UTRN, SYT11, SLC16A14, NAP1L2, SHE,
MICAL2, ABCA1, GLB1L3, CEP68, EPHX2, COCH, ALX4, PPP1R1C, ITGB8, UBE3A, RASSF2, ADPRHL1, KIFAP3, ADCY1, R3HDM2, MPDZ, CCDC9B, FMN2, ZNF518B, PLEKHA4, KCND2, CHN2, HBP1, SHC1, TMEM200B,
PPFIA2, SPOCK3, TFPI2, CAPN6, VSTM4, MDGA1, KCNE3, STON1, RGS2, AGO4, SYTL4, GRID1, PFKFB2, SRGAP1, EDNRA, OLIG2, ZNF704, KLHL24, ZC3H6, UBE2E3, TXLNB, ZNF385B, NEURL1B, PLAT, RFX3

Down-regulated or lower (250):
MEF2C, ANO3, UTP20, ARHGAP36, TAL1, SYK, SEMA6A, VEGFC, TCEAL8, DPYS, PTPRK, ARHGEF34P, ZNF544, TUBA4A, NKX2-1, SOX1, PCDHB5, DPYSL3, COL17A1, PRPF3, TSPAN7, ACTG2, SFRP1, RTN1, BHLHE22,
IRAK3, CHD3, LRATD2, NPR3, CRISPLD1, THRB, ZNF788P, THY1, EPHA7, RAC2, FBXO17, IGSF1, SPARCL1, FAM124B, SLCO4C1, MYOM1, GDF3, SGK3, OMG, F3, PCDHB2, PDGFRA, XXBAC-BPG181B23.6, CA2, GSTM3,
PPP1R14C, PRAME, LRRN3, TMEM47, TMEM178A, NRXN1, PRSS35, BNC1, GCNT2, SLC1A3, COL11A1, LIN28A, ZNF793, CELF2, POSTN, MEI4, PTPRN2, PRXL2A, GPC4, F11R, ARL4C, TMC5, VAMP8, LAMA2, FBXL7,
HERC5, PDCL3P4, DSEL, SLC30A1, MLF1, TLL1, RIMS2, KIT, FAM13B, L1TD1, CHMP4C, ENPP5, RESF1, CCN2, IQCJ, RYR2, TSPAN18, CACNA2D3, SLC17A9, LAMB1, GJA1, APLN, SYT6, ALDH1A2, SLC16A7,
IPCEF1, MME, RTL8B, ADGRE2, CYP39A1, ARHGAP6, FAAH2, ST8SIA4, CD44, EPHB6, ARSI, NRG4, FZD10, HHLA1, SOCS2, TCEAL9, MGARP, CNTNAP2, SIPA1L2, ASTN1, ZNF726, CTD-2311M21.2, NAV3, SLC10A2, EPCAM,
CDKN1A, OLFML3, GABRB2, IGSF11, NRG1, CDH10, GCNT1, LOC102724594, CLDN1, EZR, ANXA1, CGAS, SETBP1, BMP2, IFI16, KCTD12, OVOL2, KITLG, LGSN, KHDC4, CNTN1, DHX9, EPSTI1, NALF1, HOXD13,
EXPH5, SH2D4A, STS, IAH1, GADD45A, SEMA6D, PRTG, TAFA5, PKP2, LEPR, ADAMTS9, ZNF214, WIF1, PROM1, VIL1, ARHGEF5, SYT4, MOBP, CNTN6, HOOK1, MS4A2, HTR7, JPH1, TMEM200A, BRINP3,
DMRT2, ABTB3, EYA1, BCHE, PRRX1, NTN4, TBX18, NLGN4X, DIO2, SLC19A3, SCD5, AGAP1, LRRK1, GABRA5, ZNF385D, FAM135B, RHOB, CHST15, AMBN, STAC, LY75, ANGPTL2, LRRC31, SLC16A10, PPP2R2B,
CADM1, HSPH1, TMEM35A, MAF, NRP2, KCNMB2, CRIPTO, DMD, TRBV27, FOLH1, MKX, KIF5A, ADAMTS12, BASP1, PRKG2, EPHA3, ETS1, IFITM1, MFAP2, KCNQ5, HCLS1, SHISA2, CHST2, SCGB3A2, TGFB2,
PRUNE2, NR3C1, PKHD1, TFRC, LPL, ZNF676, PDK4, ESR1, BMP3, PLAAT5, FUT9, ENPP4, PCLO, THSD7B, HOXC9, CD69, DMRT3, SLC43A3, TIAM1, RAB39B, PTCHD1, ACTL8, CACNG7, FASTKD2, DOC2B

Gene list: Global Transcriptome Analysis Hap1 GSE111272 1
Study: GSE111272
